CPC006 HCC515 24H-azd8055-10.0
Homo sapiens, Enrichr library LINCS L1000 Chem Pert

Set type: genes differentially expressed after treatment with a drug or compound
Resource: https://clue.io/

Up-regulated or higher (104):
- FRS2 (fibroblast growth factor receptor substrate 2)
- H2BC8 (H2B clustered histone 8)
- HOXD1 (homeobox D1)
- GTF3C1 (general transcription factor IIIC subunit 1)
- POU5F1P4 (POU class 5 homeobox 1 pseudogene 4)
- CACNB2 (calcium voltage-gated channel auxiliary subunit beta 2)
- CYP3A4 (cytochrome P450 family 3 subfamily A member 4)
- CAPN10 (calpain 10)
- TBC1D31 (TBC1 domain family member 31)
- RIN1 (Ras and Rab interactor 1)
- CRADD (CARD and death domain containing adaptor protein)
- PROS1 (protein S)
- EDA (ectodysplasin A)
- HIGD1B (HIG1 hypoxia inducible domain family member 1B)
- TRIM13 (tripartite motif containing 13)
- AFM (afamin)
- RHO (rhodopsin)
- C2orf68 (chromosome 2 open reading frame 68)
- BAZ2A (bromodomain adjacent to zinc finger domain 2A)
- CEP43 (centrosomal protein 43)
- CFH (complement factor H)
- DPY19L1 (dpy-19 like C-mannosyltransferase 1)
- CAMK2B (calcium/calmodulin dependent protein kinase II beta)
- GREM2 (gremlin 2, DAN family BMP antagonist)
- BET1 (Bet1 golgi vesicular membrane trafficking protein)
- EI24 (EI24 autophagy associated transmembrane protein)
- GABBR2 (gamma-aminobutyric acid type B receptor subunit 2)
- CACNA1D (calcium voltage-gated channel subunit alpha1 D)
- CALU (calumenin)
- IPPK (inositol-pentakisphosphate 2-kinase)
- GLO1 (glyoxalase I)
- HMGXB4 (HMG-box containing 4)
- LGI1 (leucine rich glioma inactivated 1)
- RTN3 (reticulon 3)
- FUBP1 (far upstream element binding protein 1)
- CLASP2 (cytoplasmic linker associated protein 2)
- ADRA1D (adrenoceptor alpha 1D)
- CALD1 (caldesmon 1)
- CAV2 (caveolin 2)
- IFI16 (interferon gamma inducible protein 16)
- SSTR4 (somatostatin receptor 4)
- GNL3L (G protein nucleolar 3 like)
- DSTNP2 (DSTN pseudogene 2)
- STK10 (serine/threonine kinase 10)
- PEX5L (peroxisomal biogenesis factor 5 like)
- PTK2B (protein tyrosine kinase 2 beta)
- ATP6AP2 (ATPase H+ transporting accessory protein 2)
- PRP4K (pre-mRNA processing factor kinase PRP4K)
- EIF3A (eukaryotic translation initiation factor 3 subunit A)
- ADISSP (adipose secreted signaling protein)
- ALDH1L1 (aldehyde dehydrogenase 1 family member L1)
- ANP32A-IT1 (ANP32A intronic transcript 1)
- HIGD1A (HIG1 hypoxia inducible domain family member 1A)
- ELF2 (E74 like ETS transcription factor 2)
- DNAJA2 (DnaJ heat shock protein family (Hsp40) member A2)
- ITGAE (integrin subunit alpha E)
- PPIA (peptidylprolyl isomerase A)
- ILRUN (inflammation and lipid regulator with UBA-like and NBR1-like domains)
- HRH3 (histamine receptor H3)
- DUSP22 (dual specificity phosphatase 22)
- PCDH1 (protocadherin 1)
- FCER1G (Fc epsilon receptor Ig)
- CEBPD (CCAAT enhancer binding protein delta)
- CALHM2 (calcium homeostasis modulator family member 2)
- ACO2 (aconitase 2)
- COPS2 (COP9 signalosome subunit 2)
- PMM2 (phosphomannomutase 2)
- UGDH (UDP-glucose 6-dehydrogenase)
- CLEC4A (C-type lectin domain family 4 member A)
- HERC5 (HECT and RLD domain containing E3 ubiquitin protein ligase 5)
- CNTN5 (contactin 5)
- CRAT (carnitine O-acetyltransferase)
- C6orf120 (chromosome 6 open reading frame 120)
- GZMH (granzyme H)
- AGFG2 (ArfGAP with FG repeats 2)
- HCCS (holocytochrome c synthase)
- CUL5 (cullin 5)
- CHCHD7 (coiled-coil-helix-coiled-coil-helix domain containing 7)
- COL1A1 (collagen type I alpha 1 chain)
- CLDN18 (claudin 18)
- CBLL1 (Cbl proto-oncogene like 1)
- GPER1 (G protein-coupled estrogen receptor 1)
- ELP4 (elongator acetyltransferase complex subunit 4)
- MISP (mitotic spindle positioning)
- ARF6 (ARF GTPase 6)
- GOLPH3L (golgi phosphoprotein 3 like)
- ABI2 (abl interactor 2)
- ADCY9 (adenylate cyclase 9)
- GREM1 (gremlin 1, DAN family BMP antagonist)
- CASP6 (caspase 6)
- CYP1A2 (cytochrome P450 family 1 subfamily A member 2)
- CD33 (CD33 molecule)
- GCLC (glutamate-cysteine ligase catalytic subunit)
- VCL (vinculin)
- GTPBP1 (GTP binding protein 1)
- BTN3A2 (butyrophilin subfamily 3 member A2)
- HIGD2A (HIG1 hypoxia inducible domain family member 2A)
- CCKBR (cholecystokinin B receptor)
- ADAP1 (ArfGAP with dual PH domains 1)
- DPM2 (dolichyl-phosphate mannosyltransferase subunit 2, regulatory)
- FOXN3 (forkhead box N3)
- DST (dystonin)
- ATF2 (activating transcription factor 2)
- ETV2 (ETS variant transcription factor 2)

Down-regulated or lower (117):
ABCA5, ABCA6, ADAM3A, ADAM5, ADGRA2, ADGRE3, ADH5, AGGF1, AKR1B1, AKT1, ALAD, ALOX12, ALOX12B, AMD1, AMH, AMIGO2, ANKRD12, ANO10, ANXA5, APP, AQP1, ARAP3, ARL1, ASNS, ATP5F1D,
AURKA, BAHCC1, BCL2L1, BCL6, BMP1, BTD, BZW1, CACNA1I, CACNG1, CACYBP, CASK, CD55, CDC27, CDKN2D, CETP, CHD9, CHRNA4, CHST3, CIAO3, CILP, CLSTN1, CNIH1, CNOT4, COL18A1, COX5B,
CPNE6, CREBBP, CTDP1, DCAF11, DCAKD, DDOST, DDX28, DEPDC5, DLX4, EED, EIF4EBP1, ELAVL3, EPHB2, EXT2, FOLH1, FTCD, FXYD3, GAS7, GDF2, GGTLC2, GIP, GPX7, GRID2, GUCY1A2, H2AC4,
H2AC6, H2AC8, HAL, HAUS7, HDC, HLA-B, HLA-DMA, HNRNPAB, HSPG2, HUNK, IFNA2, IGFBP2, IKBKE, JMJD7, KLK10, LDAH, LINC01565, MAB21L4, MBTPS1, MSH6, OGT, PAFAH1B1, PAICS, PDIA6, PEX11A,
PPP1R13B, PTK2, PTPRC, RALA, SACK1E, SH3BP5, SHC1, SMC4, SMYD3, THAP11, TIMM17B, TPM1, TRAM2, URI1, XBP1, ZNF821, ZNF83
